Gene list: CPC014 NPC 24H-a-1065-10.0
Species: Homo sapiens
Database: Enrichr library LINCS L1000 Chem Pert
Set type: genes differentially expressed after treatment with a drug or compound
Resource: https://clue.io/

Up-regulated or higher (55):
- NFATC3 (nuclear factor of activated T cells 3)
- MEST (mesoderm specific transcript)
- ETAA1 (ETAA1 activator of ATR kinase)
- ZKSCAN5 (zinc finger with KRAB and SCAN domains 5)
- HTR3A (5-hydroxytryptamine receptor 3A)
- PATJ (PATJ crumbs cell polarity complex component)
- MTCL1 (microtubule crosslinking factor 1)
- PPFIBP2 (PPFIB scaffold protein 2)
- DOCK9 (dedicator of cytokinesis 9)
- NPM1 (nucleophosmin 1)
- COL4A3 (collagen type IV alpha 3 chain)
- CCDC22 (CCC complex scaffolding subunit CCDC22)
- NOX4 (NADPH oxidase 4)
- CDC42EP4 (CDC42 effector protein 4)
- KLF3-AS1 (KLF3 antisense RNA 1)
- IL6ST (interleukin 6 cytokine family signal transducer)
- ADSL (adenylosuccinate lyase)
- G3BP1 (G3BP stress granule assembly factor 1)
- ADAMTS7 (ADAM metallopeptidase with thrombospondin type 1 motif 7)
- PRKAG2 (protein kinase AMP-activated non-catalytic subunit gamma 2)
- CD22 (CD22 molecule)
- ACVR1B (activin A receptor type 1B)
- PPP6R1 (protein phosphatase 6 regulatory subunit 1)
- COL4A6 (collagen type IV alpha 6 chain)
- ABCC5 (ATP binding cassette subfamily C member 5)
- TCF12 (transcription factor 12)
- DPY19L2P2 (DPY19L2 pseudogene 2)
- GAPDH (glyceraldehyde-3-phosphate dehydrogenase)
- PDE4DIP (phosphodiesterase 4D interacting protein)
- MLEC (malectin)
- CLCNKB (chloride voltage-gated channel Kb)
- MEIS3P1 (Meis homeobox 3 pseudogene 1)
- UBR7 (ubiquitin protein ligase E3 component n-recognin 7)
- ITGA5 (integrin subunit alpha 5)
- DVL1 (dishevelled segment polarity protein 1)
- PKLR (pyruvate kinase L/R)
- NBR1 (NBR1 autophagy cargo receptor)
- IL15 (interleukin 15)
- CSK (C-terminal Src kinase)
- BIRC3 (baculoviral IAP repeat containing 3)
- PLIN3 (perilipin 3)
- ARHGAP19 (Rho GTPase activating protein 19)
- MAP2K2 (mitogen-activated protein kinase kinase 2)
- ARIH1 (ariadne RBR E3 ubiquitin protein ligase 1)
- NCR3 (natural cytotoxicity triggering receptor 3)
- CDKN1B (cyclin dependent kinase inhibitor 1B)
- FTSJ1 (FtsJ RNA 2'-O-methyltransferase 1)
- ADAT1 (adenosine deaminase tRNA specific 1)
- PTK2B (protein tyrosine kinase 2 beta)
- ALDH1A3 (aldehyde dehydrogenase 1 family member A3)
- NR4A3 (nuclear receptor subfamily 4 group A member 3)
- HOXA1 (homeobox A1)
- SMNDC1 (survival motor neuron domain containing 1)
- NRXN2 (neurexin 2)
- LMO4 (LIM domain only 4)

Down-regulated or lower (57):
KPNA6, ELF1, AGRN, TFDP1, NOL3, P2RY14, DLGAP1, PLXND1, GUSBP11, APRT, ATP6V1D, PTK2, BEND5, RETREG2, AKR1A1, ZNHIT2, C19orf53, ACTR5, IQGAP1, PNKP, CALM1, OR7C1, EGFR, CHIC2, IGLV2-23,
OXCT1, H4C4, CFLAR, DNAJC9, CMPK1, MAPK13, GOSR2, ATP8B2, TIMM17B, CD7, TGFBR2, SMC4, ZNF783, ACSL5, GNAS, CPNE3, SNCA, CDK2, ACTN2, RBCK1, HSPA13, EED, ESRRA, RRP8, CLN3,
ARHGAP25, LAX1, FBXL12, ADSL, CASP3, STAT5B, TEDC2
